# CRCGN013_HEPG2_24H:L05

Organism: Homo sapiens
Source: Harmonizome dataset Carcinogenome Chemical Perturbation Carcinogenicity Signatures
Set type: small molecule perturbation
Association: gene-small molecule perturbation associations by differential expression of gene following small molecule perturbation
Measurement: gene expression by L1000 assay

p-nitroaniline 2.49 um perturbation at 24 h in HEPG2 (Carcinogenome)

Increased expression (27):
RRS1 GPATCH8 CIAO3 DYNLT3 UBQLN2 SSBP2 ADRB2 PMM2 RELB CHN1 CHMP6 CEP57 MLLT11 KCNK1 STXBP2 SFTPB MAP3K4 BAD FOXD1 ADAT1 PLSCR3 TXNL4B PAF1 CCNH PACSIN3
CEBPG PIGB

Decreased expression (26):
- DSG2 (desmoglein 2)
- LDHD (lactate dehydrogenase D)
- ST6GALNAC2 (ST6 N-acetylgalactosaminide alpha-2,6-sialyltransferase 2)
- PCNA (proliferating cell nuclear antigen)
- GDF15 (growth differentiation factor 15)
- AZGP1 (alpha-2-glycoprotein 1, zinc-binding)
- EGF (epidermal growth factor)
- UBE3C (ubiquitin protein ligase E3C)
- DHRS7 (dehydrogenase/reductase 7)
- TM9SF3 (transmembrane 9 superfamily member 3)
- ATP6V1D (ATPase H+ transporting V1 subunit D)
- MLPH (melanophilin)
- VAT1 (vesicle amine transport 1)
- SLC7A5 (solute carrier family 7 member 5)
- HMG20B (high mobility group 20B)
- CCNB1 (cyclin B1)
- HLA-DMA (major histocompatibility complex, class II, DM alpha)
- FIS1 (fission, mitochondrial 1)
- TM9SF2 (transmembrane 9 superfamily member 2)
- CASP7 (caspase 7)
- CRELD2 (CRELD disulfide isomerase 2)
- RBM47 (RNA binding motif protein 47)
- MSMB (microseminoprotein beta)
- GET1 (guided entry of tail-anchored proteins factor 1)
- GDPD5 (glycerophosphodiester phosphodiesterase domain containing 5)
- ILK (integrin linked kinase)
